Organism: Homo sapiens
Source: Enrichr library HDSigDB Human 2021
Set type: gene signatures collected for Huntington's disease research
Resource: https://www.hdinhd.org/

Genes (917):
SLC47A2 TOPBP1 KALRN B4GALNT1 H4C3 PLK2 TMEM65 HLA-DMB SLCO1C1 RGS8 RFTN1 MAML3 PAQR8 SELE FBXO5 IL17RD SGO1 TAS2R31 FEM1C DCLK2 USP13 H4C14 CCDC71L MSH6 PLS3
RALGAPA2 SLF1 ABCD3 ST8SIA2 PBX1 ZNF354C EPHA5 BEND4 KIF20B SMC4 CEP72 KNOP1 DSC3 SMAD9 NCAPD2 MSI2 CNTLN RUMY4 SCGB3A1 LRRC3B PAICS PLXNA2 PLEKHA8 HVCN1 ELMOD2
SRRM4 TYMS BCL6B SKIDA1 CUZD1 PRL PRSS33 LRRN3 NEDD4L RIF1 CASP8AP2 NCAPG2 SLFN11 ZNF121 HSPA4L CALB2 SHCBP1 KITLG RFWD3 NXT2 RAD18 SIK1 KIAA1549 CCDC91 ABHD3
MBOAT1 BRIP1 ACTL6A XKRX EXO1 SLC25A18 JADE1 FGF3 BTG3 ARL6IP6 TUBB ST18 ZNF160 IFI44 IQCB1 NUP155 CDK1 H4C11 NOX4 TOP2A H1-4 TMT1B PAWR RSBN1 CCNG2
SREK1IP1 INSM1 SP4 CDCA7 HIVEP2 RTN4 WDFY2 TTPA PLEK IQGAP1 BAZ1A RPS26P11 PDPN CRACD RIMKLA AMBN CMPK2 KMT2A KIF23 LRATD2 NRIP1 ERCC6L MAGI3 GALNT12 CRLF3
PGM2L1 RGS3 PTBP3 PODXL CYP7B1 GAS7 MED9 GBP3 SH3RF3 FRYL FANCD2 DIAPH3 EZR SYT14 SLC22A13 VRK1 PCNA WDR47 CHRDL1 MDGA1 SYNPR SMPDL3A ORC1 SPMAP2L HEG1
PCDHGB8P ENAH POU3F3 CENPI PPP2R2C OPTN NEIL3 RIPOR2 CORO1C PYHIN1 NOVA2 EMX2OS GLB1L3 PTX3 NMT2 TIGD4 ACAA2 SLC1A2 RBPMS2 PVT1 ROPN1B FABP7 PSMB9 POU3F4 SIPA1L1
SMC3 TUBA1C PIM1 EZH2 KATNAL1 APOBEC3G KIF15 ERBIN LZTS1 SLC12A8 PTTG3P HS3ST4 SKA1 LDB2 OIP5 MNS1 ARL4C CCDC177 SHMT1 RUMY2 SHROOM3 RN7SK PCDHA11 PRDM16 PCDHA9
ELAVL4 CYYR1 HUNK TRIM13 ANP32E CKAP2L MSMO1 CDCA7L FBLN7 CCNA2 SORT1 NECAB1 CITED2 MIS18A SLCO5A1 CD24 TMEM255B USP18 EFS RMI2 SKP2 GNAQ TAS2R33 ZNF347 USP6NL
LRRC3 MORC4 PITPNC1 GINS4 ZFHX3 HDC BCAR3 POGLUT3 PRPS1 BAZ2B CFI AR ABRACL H4C16 DDB2 NEMP1 OAS2 RTN1 ZNF367 B3GNT5 LNPK ZBTB8A PBRM1 TBC1D1 USP1
EPOP KCNH7 APOBEC3H CFAP300 GCNT7 CDCP1 MYO1B CHN1 MX2 AFDN ELOVL6 ZNF429 TTC9 RNF112 TRIM2 ARHGEF26 CDK5RAP2 DYRK3 KCNA5 FUT8 CENPK TMPO H2AC21 DSCC1 TMEM123
SVBP MPIG6B LDHAL6A LRRC37A2 TMEM131 FEZF1 CKS2 ABCB5 BORA TAS2R50 CENPH APOBEC3D KCNJ8 PAIP2 KNL1 GRIN2B PCOLCE2 RFFL GPC2 GPC4 PCDHB11 SYAP1 SLC38A2 TGIF2 SLAIN2
ZYG11A ZFP3 PLEKHA8P1 DAPK2 LRRC75A PRC1 PHF20 MAST4 RNF19A MNDA VASH2 NUSAP1 FOXD2 SP9 H2BC13 LIN52 MAP3K20 CDCA5 CCL27 LOX NRG1 IRF5 CHAF1A SYNE2 CHAF1B
ZFTA RETREG1 GPR12 MGAT4C VCAM1 NUF2 MTARC2 PTTG1 ONECUT2 EFNB2 CENPC CHML TFDP2 TMEM98 TMEM131L TRAF5 TENT5B KIF4A SLC1A3 SPC24 MCM2 E2F7 E2F2 SLC45A3 H4C8
MCM4 ANK2 TP53INP1 CCZ1B NEDD9 BLM CEP170 ALG10 ANXA2R DLX1 RHEBL1 ARID1B PRXL2A SGO2 DYNC1I1 TICRR PAK3 LIPG SKA3 RUSC1 PCDHGA12 DDX60 MYO1E CCDC112 SALL1
LRRCC1 ZBTB41 SUMO2 CENPA TAS2R43 HASPIN NR2E1 ZFHX4 DERA PARVB DDIAS CCZ1 SERTAD4 TIFA GABRB2 HMGN2 TMEM229A TRIP13 DNA2 PDS5B CLGN DMRTA2 NFIL3 SHB PDK3
DHFR TAC3 POU2F1 RARRES2 FGD6 BTG1 PPP2R3A CDCA2 FGD4 COBLL1 CASP1 KHNYN NFIB DTL DPYSL3 AKR1C3 CEMIP ZHX1 UHRF1 CDC6 BUB1 ASPM CHRNA5 EPB41L3 RMI1
ZBTB18 AFAP1 CHD3 HLA-DRB5 TOP2B SOD2 TXNRD2 ENC1 KIF4B BCL11A GBP1 APOBEC3B DLX2 CDH8 GPD2 ROPN1 GJC1 PCDHB3 DEPDC1 CTHRC1 SHE XKR5 LRR1 ELOVL2 PBK
DSN1 KLHDC8A TJP2 CENPU ACSL3 DOCK7 KIF11 SLC26A7 CENPW ARHGAP11A SNTB2 SLC4A7 NEMP2 COBL H1-0 HAT1 CHEK1 GGH SETBP1 PIK3CD SLCO1B7 SLC35G2 PLCE1 BICD1 SLCO1B1
PANTR1 CCDC163 NDC80 AKR1C1 MICA NREP MMS22L CERS3 PLOD2 CENPQ LIFR ITGA6 MIXL1 RAB39A SEPTIN11 GAS2L3 ZC3H12C PCDHB8 PLEKHA2 PEG10 RAD54L TTK GAN CDC45 MND1
ALG10B BRCA1 MCM6 PDZRN3 H2AC12 IFIH1 PRAG1 FZD8 CASP6 STIL ZC2HC1A TMEM158 ATAD2 RESF1 ADGRA3 RANBP3L PLN ABCC9 SLC2A4 SOX1 ROBO2 SEL1L3 SP3 H4C1 RNF180
DBF4 PTCHD1 PRKCZ PHTF1 ERI1 PACSIN3 BARD1 SLC10A4 ANG E2F1 RPA3 ACOT12 GINS2 NCAPG UCP2 PRIM1 HSD17B12 DPYSL5 CASQ1 SLC25A24 ZAR1 PCDHGA5 ARRDC4 CARHSP1 EFR3B
CENPF LRRC37B RND3 TLE1 APAF1 H2BC5 PDCL2 DEK MAP1B FOXM1 LOXL4 FAM117A LAMA1 DLX6 ATP10A DLGAP5 H4C5 CCNE2 FNBP1L GCNT1 LIMD1 ZNF704 KIF20A ABCA1 DLX5
HLA-DRB4 DHFR2 SPPL2A KIRREL3 SLC47A1 NMU PCDHA10 MN1 CELSR2 PRKAR2B ZNF184 GALP CD37 MCM10 RAB42 ANLN CNTN2 TIPIN MTUS1 MICB LEMD1 WDR76 CARMIL1 STAT4 SLCO1A2
EOMES GINS1 IGDCC4 SLC60A2 EMX2 VAX1 STOX2 MX1 QSER1 ARHGAP19 RRM1 SLFN13 BRCA2 HDX PCDHB13 DAAM1 H4C12 CCDC88C POLE2 LRRC61 NFIA GBP2 GSTA2 FAM107A KIF24
PCLAF BRI3BP TMTC3 DCLK1 TMT1A GNAO1 H1-5 TGIF1 MSRA TMSB15A CCDC15 PFN2 PCDHB12 DRAXIN UNG MRE11 ESCO2 KREMEN1 TAS2R46 UGGT1 CLDN6 NAGS RNASEH2B TAS2R20 IFNK
MPPED2 LRRC40 STK24 GAD2 MELK SOAT1 EPHA4 H4C2 GLI3 MAT2B TAS2R45 DCX RRM2 ZNF665 OAS3 HLA-DMA E2F8 PLA2G3 ITPRIPL1 BMP2K ISLR2 CDK6 TEAD2 AFG2A SERINC5
DNAJC22 JPH1 WDHD1 USP37 ST8SIA4 TNFAIP8 CCNB2 FOXP4 GSTA5 H4C6 SOX11 H4C9 SUSD1 SP8 EIF1AY POLQ NEK2 KCNN4 MIMS2 DRAM1 H1-3 CCP110 KAT6B MYMX IQGAP2
TIAM2 AP1S2 CRHR2 WIPF3 MBNL3 KBTBD11 SRGAP2 GMNN LMNB1 GSTA1 MTCL3 F11R GPR161 GAS1 NR2F2 KCTD9 OAS1 PPP1CB RAD51 EGFR TVP23A MOXD1 ALMS1 SMC2 GCA
ARAP2 CCDC88A SMC5 GSTA3 TAS2R36 CCDC152 HIVEP1 RPL39L KIF5C TET1 POLD3 H4C13 ASF1B CHIC2 FAT1 AKR1C4 HLA-DRB3 H3C13 SHTN1 H3C15 CCSAP TMTC2 RNF168 BUB1B GULP1
ADGRV1 HLA-DRB1 TAP1 TBC1D31 SDC1 ARX GPR39 STX7 DEPDC1B MEIS2 H4C4 TOX3 LGI2 PATJ TEX101 PRDM1 RUMY3 H3C14 HECA EIF5A2 MCUB ATP10B SLC12A7 HLA-DRA GXYLT1
LMO7 PHIP AKR1C2 NRXN3 DCK TAS2R30 SDK1 TIMELESS MTTP FZD3 TAF1A LDHAL6B SERP2 CDK5R1 KIAA0408 POU3F2 MZT1 CDO1 HLA-DOB AIDA PTTG2 ZNF217 EIF1AX PLK4 PTAR1
CDON PSMC3IP SIRPA TIGD3 CBL POLA1 CKS1B ATP2A3 TP73 MTARC1 CENPV LRRC37A APOBEC3F CCND2 CLSPN GRM3 CIP2A RPS26 ATP2B3 HMGB1 CDK2 CCL2 DHRS3 SHISA3 CEMIP2
RASD1 POU5F2 BCL11B FUT1 KLHL23 HCN4 MYORG GJB6 EXOC5 TRIM36 ACBD7 MCM3 PLXNC1 GSX2 CERS6 RBL1 RAD51AP1 CALD1 FOXG1 NKX2-3 SOX4 GRAMD1C TAS2R19 TSC22D2 SPAG5
JPT2 PROK2 FGF23 CLVS2 TMTC4 MUC13 FSD1L CEP55 PDCD1LG2 AUNIP ERFE TM6SF1 PI4K2B SLCO1B3 ACRV1 BASP1 STOX1 GSE1 SNCAIP ZBTB20 F2R COMT ABCD2 EPS8L1 LRRC37A3
DIAPH1 ASAP1 CEP128 RUMY1 ZNF454 SPIN4 STMN2 RAD21 WIPI1 SPC25 SUV39H2 PCDHB16 PAK1 SCN4B H4C15 USP41P CADM1 DYNC1I2 ATP2B4 NRM KIF3C STMN1 PCDHB15 KLF7 DTX3L
FOXA1 PCDHGA8 HAUS6 SACS SH3BP5 DPYD BMPR2 ZC3HAV1 SLC25A30 HMGB2 MMP7 RAB3D PRKD3 GCNT2 ZNF148 HJURP TLCD4

Gene set: Genes Up-Regulated In HD Vs Normal GPCs GSE105041
Study: GSE105041
